# MECOM KO MOUSE GSE11557 CREEDSID GENE 581

Organism: Mus musculus
Source: Enrichr library TF Perturbations Followed by Expression
Set type: genes differentially expressed after knockdown, knockout, mutation or overexpression of the named gene
Resource: http://www.ncbi.nlm.nih.gov/geo/

Up-regulated or higher (130):
Actb, Actr2, Alkbh5, Ap3s1, Api5, Arhgap11a, Asah1, Atp6v0e, Brd9, C5ar1, Cbx3, Ccng1, Ccnl1, Cd24a, Cd53, Cd69, Cfl1, Clec4d, Csgalnact2, Csnk1a1, Ctsg, Cxcl2, Dbi, Dstn, Dusp1,
Eef1a1, Eef1b2, Eif3e, Elane, Elovl5, Ero1a, Ets2, Ewsr1, Fam107b, Fbxw11, Fos, Frrs1, Fth1, Gltp, Gnb1, Gsr, Gyg1, Hnrnpk, Hsd11b1, Hsdl2, Hspa5, Idh1, Insig1, Jun, Kdelr2,
Klf10, Larp4b, Lbr, Lratd2, Mat2a, Morf4l1, Mpo, Mreg, Mrfap1, Ms4a3, Myl12b, Nap1l1, Nfkbia, Nherf1, Npm1, Nudcd2, Orm1, Osbpl8, P4hb, Pan3, Pdcd4, Pdcl, Pgam1, Pgk1, Pmaip1,
Ppia, Ppp1cb, Ppp1r12a, Ptges3, Ptma, Rab1a, Rab32, Rab7, Rack1, Rasgef1b, Rbm3, Rbms1, Rpl10, Rpl27, Rpl27a, Rpl34, Rpl39, Rpl7a, Rplp1, Rps12, Rps15a, Rps17, Rps23, Rps24, Rps25,
Rps5, Rrm2, Rsl24d1, S100a8, S100a9, Sdcbp, Sec61g, Senp3, Sephs2, Sgms2, Slc25a24, Slc38a1, Sod1, Srgn, Ssr3, Stmn1, Sumo1, Tfdp1, Thbs1, Tmed2, Tmem170b, Tmsb4x, Tpt1, Vapa, Vdac1,
Wsb1, Ybx3, Ywhae, Ywhaz, Zranb2

Down-regulated or lower (393):
Abcg2, Acod1, Acot9, Acsl5, Actg1, Actr10, Adnp, Akirin1, Aldoa, Anapc5, Ankrd13a, Anp32b, Ap2m1, Arfip1, Arpc3, Asf1b, Asns, Asnsd1, Atp5f1a, Atp5f1b, Atp5f1c, Atp5f1e, Atp5mk, Atp5pd, Atp5pf,
Atp5po, Atp6v1d, B2m, B4galt1, B4galt5, B4galt7, Bag1, Basp1, Bcap29, Bcap31, Bend3, Brk1, Cacybp, Calm1, Capza1, Ccdc71l, Cct5, Cct7, Cd34, Cd81, Cd83, Cdk8, Chsy1, Ckap2l, Cks1b,
Cks2, Clec4e, Clic1, Clic4, Cltc, Cmip, Cnih1, Cnn2, Cops9, Coq8a, Cox4i1, Cox5b, Cox6a1, Cox6b1, Cox7a2, Cpsf4, Cs, CSF2RBP1, Csnk2b, Cst3, Cst7, Ctse, Cul4b, Cwc15, Cxcl10,
Cxxc5, Dcaf13, Ddx39a, Ddx39b, Dhcr7, Dhx9, Dyrk2, Eef1g, Eef2, Eif1, Eif2s2, Eif3a, Eif3c, Eif3d, Eif3f, Eif3i, Eif4b, Elp2, Emc3, Emg1, Emilin2, Emp3, Epc2, Etfa, Etfb,
Exoc5, F2r, Fads2, Fam111a, Fam120aos, Fam32a, Fau, Fbl, Fem1b, Fen1, Furin, Fxyd5, Gabarapl1, Galnt1, Gar1, Gars1, Gas5, Gata2, Gdi2, Ghitm, Glul, Gmfg, Gna13, Gng10, Gpc1,
Gpx1, Gstp1, H1f0, H3f3b, Hacd3, Hat1, Hdgf, Hexa, Hmgb1, Hmgn1, Hmox1, Hnrnpa3, Hnrnpf, Hnrnpul2, Hsp90ab1, Hspa8, Hspd1, Icam1, Idh3g, Idi1, Ifitm1, Ifitm3, Ifrd1, Igsf6, Il1b,
Impdh2, Ipo5, Isca1, Itgb3, Jak2, Jdp2, Josd1, Jpt1, Jund, Kctd10, Kdm1a, Kdm2b, Kdsr, Krtcap2, Larp1, Lcn2, Ldha, Lilrb4a, Lrrc47, Ly6e, Lyar, Lyrm4, Manf, Mapkapk3, Marcksl1,
Mars1, Maz, Mdh1, Mdh2, Med10, Med22, Med7, Mef2c, Mid1ip1, Mief2, Mki67, Mknk2, Mmadhc, Mob3a, Mrpl11, Mrpl33, Mrpl52, Mrps18c, Mrps22, Mthfd2, Mycn, Myl6, Nap1l4, Nars1, Ndufa13,
Ndufa9, Ndufb11, Ndufc2, Ndufs3, Ndufv3, Nfatc3, Nkg7, Noa1, Nop53, Nop56, Nop58, NR1I4, Nucleolin, Nudt3, Nup62, Nvl, Optn, Osbp, Ostm1, Pa2g4, Pacsin2, Paf1, Paip2, Park7, Pck2,
Pcna, Pebp1, Pf4, Pgrmc1, Pigq, Pin4, Plgrkt, Plscr1, Poglut2, Ppib, Ppil4, Ppm1b, Ppp1cc, Prdx1, Prdx3, Prdx6, Prim1, Prkar2b, Pros1, Prps1, Prtn3, Psat1, Psma2, Psma4, Psma7,
Psmb5, Psmb6, Psmc3, Psmd1, Psmd8, Psme1, Ptdss1, Ptgr1, Ptp4a2, Lars1, Pttg1ip, Pygo2, Qdpr, Rab5c, Rabgef1, Rap1a, Raver1, Rcc2, Rffl, Rfx5, Rheb, Rilpl1, Rnf125, Rnf4, Rpf2,
Rpl11, Rpl12, Rpl13, Rpl18, Rpl19, Rpl22, Rpl23a, Rpl26, Rpl28, Rpl3, Rpl32, Rpl35, Rpl36, Rpl37a, Rpl4, Rpl6, Rpl8, Rpl9, Rplp0, Rplp2, Rps11, Rps14, Rps26, Rps28, Rps6ka1,
Rps7, Rps8, Rpsa, Rwdd4a, S100a4, Saraf, Scin, Sec13, Selenow, Sema4d, Serinc3, Sfr1, Sfxn3, Sh3bgrl3, Ski, Skil, Slc18a2, Slc1a4, Slc22a3, Slc28a2, Slc2a1, Slc2a3, Slc3a2, Slc6a9, Slirp,
Smarcd2, Smim3, Smim7, Snhg1, Snhg12, Snhg6, Snhg8, Snrpb, Snrpd1, Snrpd2, Snrpg, Spcs1, Sptssa, Srp19, Srpk1, Srsf3, Srxn1, Ssb, Strap, Stt3a, Suz12, Syce2, Syne3, Taf13, Taf5l,
Tal1, Tapbp, Tbc1d2b, Tcp1, Tent5c, Tex30, Tfam, Tfe3, Timm23, Tma7, Tmco1, Tmem14c, Tmem18, Tmem40, Tmsb10, Tmub2, Tmx1, Tnfaip2, Tnfrsf1b, Trappc10, Tsc22d1, Tspan13, Tstd2, U2af1, Ubc,
Ubtf, Uqcc5, Uqcrc2, Uqcrh, Usp7, Vamp3, Vamp8, Vasp, Vcp, Vdac2, Vim, Vldlr, Vps26a, Yaf2, Ywhab, Ywhaq, Znhit6, Zscan25

Study: GSE11557
